# CPC006 MCF7 6H-trichostatin a-10.0

Organism: Homo sapiens
Source: Enrichr library LINCS L1000 Chem Pert
Set type: genes differentially expressed after treatment with a drug or compound
Resource: https://clue.io/

Up-regulated or higher (209):
ABCC8 ABR ACADL ACLY ACOX3 ADCK2 ADCYAP1 AHCYL2 AK2 AKAP17A ALAS1 AMDHD2 ANGPTL2 ANK2 ANKRA2 AP1S1 AP2B1 APBB2 APEH APIP APLNR APLP1 APOE AQP4 ARHGAP28
ARID1A ARL4C ASRGL1 ASS1 ATP6V0A2 AURKA B3GALT4 BAP1 BAX BCL7C BEST2 BHMT2 BICC1 BIRC2 BMAL1 BMP15 BNIP3 C10orf95 C2CD2L C6orf120 CA12 CA5BP1 CACNA1D CACNA1F CALCRL
CASQ2 CCDC144A CCKBR CCL8 CCNA1 CCNA2 CCND2 CD163 CD3E CD8B CDKN2A CDS2 CEP68 CEP72 CFH CHIT1 CHMP4A CHRNA2 CLASP2 CLCN7 CLU CMPK1 CNPPD1 CNTNAP2 COL18A1
COL1A1 COPS7B COPS8 CPNE3 CPNE6 CREBL2 CREG1 CRH CRISP1 CSNK1G2 CTBP2 CTNNA1 CXCL11 CYP2A6 CYP2E1 DAPK1 DBH DCLK1 DCTD DDX52 DENND5B DHRS12 DICER1 DKFZP434A062 DKK3
DMTN DNAH3 DNASE1L3 DPM2 DPT DR1 DSG2 DST DUSP1 DUSP22 EIF2D ELP4 EN2 ENSA ERBB3 EXOC7 F10 F7 FBXL14 FBXO24 FKBP3 FOSL2 FRS2 GADD45A GHR
GK GNAI2 GNAI3 GRK6 GRM1 GSC2 GTF2H3 GUCY1B2 GZMK H2AX HAB1 HBS1L HERC6 HIC2 HMGXB4 HOMER3 HSPH1 IGHM ISOC1 ITGB3 ITIH3 KAT2B KDM4B KIF18A KIF18B
KIR3DL1 KRT10 LETM1 LHCGR LIMCH1 LOC145678 LONP2 MAPKAPK5 MEIS3P1 MELK MIA2 MPIG6B MTMR7 MXI1 NABP2 NAXD NBR1 NEU2 NFIB NOP14-AS1 NOTCH1 NPM1 NPTN NR0B1 NR0B2
NR2F6 NUP188 OGFRL1 PACSIN3 PAGR1 PLPBP PLS1 PLXND1 PNLIPRP2 POLR3G PPIG PPP1R3D PPP6R1 PRKCQ PROM1 PROS1 PRPF18 PRY PTK2B RAB31 RAB3GAP2 RASA1 RIPOR1 SPIDR TAF7L
TCP11L1 TEDC2 TRIB3 TRIM2 VCAM1 VWA7 WWC2 ZNF586 ZNF862

Down-regulated or lower (133):
TCERG1, AP1M2, ASMT, ACTN2, PTPRK, DSP, RPL28, EYA2, CD3G, ATP2C1, DMP1, ASF1A, HAUS5, RAB3GAP1, CASP3, DNAJC4, MOG, CD4, STAT5B, TMCO1, ERAP1, CACNG2, LOC100170939, ARHGAP32, NIPSNAP1,
B3GNT1, AFF1, FBN1, CCDC93, FHL2, CCNT2, METRN, ARID4B, FAM171A1, FBXW4, ARAP2, CMKLR1, NOC2L, GAL, EDA, GABRR2, ASGR1, DYRK1B, TUBB6, LPGAT1, NRAS, IFNA2, DCAF7, TSPAN3, BHLHE40,
JPT2, PUM2, DNAH17, CROCC, GPR161, RPS2, SMNDC1, FBXO11, DTX3, ALDOC, DEGS1, HRC, ACTR2, JMJD6, BAZ2A, USP14, MYO10, CCHCR1, HMG20B, CSPG5, HILPDA, GNG11, CBX3, ADCY2, DIMT1,
EIF4A1, NUSAP1, P2RY13, ATP9A, BAHCC1, MNAT1, ADSL, CLIC3, COX7A2, PRR15L, RPAP1, ABHD4, ALX3, ELK4, EPHA3, ATP2A3, CTNND1, CHD3, METTL4, LIPA, PCM1, ARHGAP25, NOSIP, CTRL, FERMT2,
CISD1, PRDX6, LINC01565, KCND3, HFE, DDX43, RAC2, LSM14A, OXA1L, ZNF232, TRAPPC6A, DAXX, CRHR2, AGK, B3GALT1, RFX5, AKAP13, DNAI2, KBTBD2, DOCK6, NALF2, COA1, DMAC2L, DBP, GRIN1,
FGFR2, CASP1, CDK5RAP3, ATP6V1C1, MYO1F, FDFT1, HLA-DMA, CDC42EP2
